# USP47

Organism: Homo sapiens
Source: Harmonizome dataset CM4AI KOLF21J CRISPRi Gene Perturbation Atlas
Set type: gene perturbation
Association: gene-gene perturbation associations by differential expression of gene A following perturbation of gene B
Measurement: gene expression by RNA-seq

ubiquitin specific peptidase 47.  (NCBI Entrez Gene Database, 55031)

Increased expression (215):
NKX2-2, VTN, FGD2, CHRNG, PI16, LIPH, IL22RA1, PLIN4, NANOS3, TNFRSF6B, SLC6A1, PARP3, NYAP2, IZUMO4, RLBP1, FPR2, ARHGDIB, SLC22A14, CFHR3, IL4I1, COL20A1, LURAP1L, BTC, HGD, TM4SF1,
OR1L8, LCN10, CPB1, CRIP1, MEIKIN, OC90, ADAT3, HBM, NCCRP1, TDRD9, RPL3L, GNAT3, UMOD, SH2D6, GJA10, GJB1, UCP3, CEP295NL, MSC, SCNN1G, SHCBP1L, PTK6, SPMIP11, ERVW-1, LINGO4,
RAG2, SPI1, ASB11, SRGN, FIMP1, SMLR1, SLC2A5, CFAP65, TMEM275, FAM240B, LRRC8C-DT, AGA-DT, DUSP13B, H4C12, IQCN, CFAP299, UBE2L5, SEPTIN12, TEX13C, IQCF3, SRPK3, OR51M1, HAPLN2, SLC22A25, LIX1,
CD48, HPR, MAG, TNFRSF18, EDAR, TUBA3D, TLR6, GZMA, PGC, ARMCX5-GPRASP2, ABCA9, CSAG3, CNTFR, EXOC3L1, SPDYC, MYOC, C1QTNF1, SH3TC1, DTHD1, B3GNT8, AQP1, DES, PCDHGB2, SPZ1, NIM1K,
NOG, THTPA, ARR3, CRYBB2, CTAGE1, CMTM5, PRSS55, CRYBB3, KCNJ15, VCAM1, CHRM4, CMPK2, POU3F2, STMND1, ALOX15B, ZFP64, ANKRD61, HMGCS2, CSDC2, TMPPE, RIBC1, IGIP, SERPINB8, LMX1A, FKBP1C,
TEX29, CFP, TCAP, OTOP2, APOC4, ENTPD8, BAHCC1, FOXE3, NUPR1, CCL15, KISS1, P2RX3, CATIP, ART4, ATOH7, ADAM29, ANXA8, SPACA3, MMP28, CD33, ITIH2, KCTD4, CD38, ABRA, CHRDL2,
OR14A2, PITX2, NLRP6, GNMT, SLX1A, RTN4RL1, ST8SIA6, TSKS, PRDM16, SLC28A1, ADRA1B, CYP27B1, GSTT2, GALP, TTC36, BTBD16, TMPRSS13, CORIN, NNMT, CMSS1, HLTF, GOSR2, TMEM265, CDC42SE2, DHX32,
KLHDC4, INO80D, ATP2C2, UBN1, TSEN34, NT5DC2, BATF3, RBL1, OR56A1, PPP1R11, DBR1, UCN, DPEP1, RERG, EXOC7, MARS2, RECQL4, SHB, FBXO7, SMARCA1, SCN2A, SELENOS, ATF2, CTHRC1, MT1X,
BAK1, LIPT2, CHCHD4, SHISA5, SMARCD2, ARMCX1, ANAPC5, ADAMTS1, ANKRD30BL, APEH, MCMDC2, MAGI2, DHX16, MED21, KBTBD7

Decreased expression (108):
RBM47, WFDC13, NFE2, ZBBX, TMEM184A, NELL1, TOMM6, SMIM36, SULT1C2, POTEF, SPACA9, MATN4, SLC22A6, NIBAN3, TPPP, OR2A12, GGACT, PLEK2, IZUMO1, SPMAP2L, PCP4L1, C1QL2, ZMYM2, ACTA2, SYCE3,
CHRNB4, CTF1, PTGR3, CIROZ, CD200R1, GARIN2, CFAP90, MAP3K4-AS1, H3C1, COL19A1, CTXN2, KRT222, BHLHA15, CXCR2, ERICH5, SV2C, TEKTIP1, RAB40A, C2orf42, MB21D2, SYCP2L, PROKR2, PDCL2, CENPS, TMEM116,
RBPJL, NHSL3, CDH18, TLCD2, CLPSL1, KATNAL1, PRPF40B, ASTN1, NFKB2, PEX39, RAI2, ANGPTL4, PDE11A, NTNG2, CFAP410, TRMT2B, PWP1, SYPL2, WDR31, ZNF226, THBS1, GABBR2, MYBL2, EYA2, NKAIN4,
CKAP2, AXIN2, RNF5, VWDE, NFE2L2, RPL9, ZNF326, DLGAP5, DRC11, ETFRF1, JMJD1C, RMND1, TNS1, EEF1A1, ERVMER34-1, FIG4, BCL2L12, SELENOM, MAGEL2, USP47, TSPAN6, GPR160, SLC25A22, CCDC85B, CDKN1C,
DGCR2, ICE2, SMTNL2, ANKRD12, ZBED5, TBC1D12, CDCA7L, BTF3L4
